Organism: Homo sapiens
Source: Enrichr library LINCS L1000 Chem Pert Consensus Sigs
Set type: genes differentially expressed after treatment with a drug or compound
Resource: https://maayanlab.cloud/sigcom-lincs/#/Download

Up-regulated or higher (243):
HDAC6, PRKCSH, BGN, CIRBP, EIF4B, ZNF217, MACF1, TPP1, TLE5, ATG14, PGLS, ORAI3, CCNG2, ERBB2, IRS2, APOD, NT5E, TRIM2, DUSP4, TCN1, ADGRG6, GSN, IFITM1, GPR137B, SYF2,
INSR, SPG7, UBXN1, JMJD1C, JADE2, GUSB, CEACAM5, FRAT2, HDAC5, TRAPPC6A, CALHM2, BNIP3L, ABCC3, TXNIP, GPX4, MARF1, NAP1L1, EFEMP2, ZBED1, MYO1D, HIGD2A, LXN, NPIPB3, PIM1, NUMA1,
FAXDC2, F2R, DEPP1, VGLL4, PHF3, JUP, KCTD3, CST1, SLC35E2B, CITED2, RPS4Y1, S100P, RNASET2, DMD, EIF3L, MXI1, HAUS4, AHR, CUL4B, PBXIP1, ABCA1, CCDC28A, IGBP1, SMPDL3A, HMGA1,
NBR1, CSGALNACT1, MACROD1, LRP10, CTDSP1, MPST, RERE, TUBA1A, GOLGA8A, PSMG2, EIF3F, CBX7, ATP9A, CDK14, HMGA2, APLP2, PHB2, HMG20B, EPHB4, CREBL2, ZNF83, GRN, WEE1, MARCKSL1, FRAT1,
SPRY1, PCMTD2, PILRB, KLF6, KCNN4, TNS3, PLCB4, NPDC1, TRIB2, MYC, CDKN1B, WWTR1, ACADVL, ING4, IGF1R, GSDMB, ARID5B, TMCO6, SPATA20, HNMT, PIK3IP1, CAMK2N1, DUSP6, KLHDC2, MTMR11,
RB1CC1, CYTH1, MGP, NPAS2, GAS1, TRIOBP, CTSF, IMPDH2, EEF2, RAB13, F2RL1, FOXN3, BTG1, BAZ2B, RAB40B, RIN2, RNMT, POLD4, NOP53, EPS8, SOX4, C1RL, RPL36, CEP68, HECA,
RNF103, DAAM1, FOXO4, LETMD1, ID4, PLEKHA5, CCN2, RNF44, ARMCX1, CALCOCO1, EFNA1, SELENOP, SMAD3, CAMLG, RAP1GAP2, RALGDS, RGL2, TGIF1, SYT17, STON1, WDTC1, TNFSF10, MARCKS, ITGB5, RGS5,
PLSCR4, CTSA, SORBS3, DAPK1, TCF4, LAMA4, MFGE8, HSD17B2, CDIPT, CDK19, LGR4, TSC2, MET, COQ8A, SPSB3, ATP5MC2, AMIGO2, AHNAK, NONO, PDCD4, STX7, SORL1, TSPAN4, SPOCK1, BRD8,
RETREG2, BICRAL, TFPI, DPYSL2, LBH, TGFB1I1, HSD17B11, GCC2, GALC, ARHGAP29, RTN2, PNRC1, NOTCH2NLA, C2CD5, EAPP, WDR45, SH3BGRL, ZNF277, GOLGA8H, TRIM8, RBPJ, ARID4B, PTCH1, CALML5, BAG6,
INHBA, CDC25B, SPRY2, ARHGAP1, MGLL, TMSB15A, NME3, NPIPA1, HBP1, PROM1, SETBP1, QPCT, WDR13, SLC25A6, IRS1, VPS51, KLHL24, RPS6KA5

Down-regulated or lower (238):
HSPE1 SSBP2 SLC3A2 FASTKD3 ARF4 EHD4 AIMP1 YME1L1 MTHFD2 TRIM16 TIMM17A LCP1 ATP6V0B RIT1 SERPINH1 DNAJA1 ODC1 DERL2 HSPB8 CXCL8 RBP1 HSPA5 SLC7A5 COPS4 CACYBP
XPOT ATG4A HSPA4L FLRT3 MSMO1 SRSF7 AKR1C3 SH3BGR GBP1 ARG2 CDH1 PSMC4 ITPR1 NDUFA6 EIF3J S100A2 PHGDH CHORDC1 APOB DCXR SNX11 GFPT1 ALG5 FKBP11 SRPRB
PTP4A1 HSPA6 MRTO4 ETF1 AKR1C1 NAT1 ASNS SLC2A1 STXBP6 HACD1 HERPUD1 TRIAP1 KDELR2 MRPL13 PSMD12 PRPF4 ATG101 MANF DDIT3 DDIT4 RAB1A HSPA14 TIPIN HSPA9 VLDLR
PSAT1 HSPH1 RCHY1 CHAC1 PELO RDH11 NGRN TFRC LMO4 SEC13 CBS NFIL3 TUBB6 DHCR24 CSTA SSR1 LSM1 CDC25A CLGN RRS1 CCDC86 SLC35B1 PSMG1 COPS3 AGT
SLC7A11 PNO1 TSLIG3A FABP5 BCAT1 GCLM FKBP14 ABCB6 ABHD5 ADM UCHL5 NXT1 LRRC59 FOLR1 EIF2S2 PPID KRT10 MRPL42 OGFOD1 PSPH ATP5MC3 CKS2 NOLC1 PRDX2 UCHL3
IL1RN GRWD1 SLC31A1 STT3A SDF2L1 HAT1 PEA15 RNF6 SLC25A32 NDUFAF4 ASS1 CTH TIGAR HIGD1A ZC3H15 SORD CD52 RGCC ATF3 LTF ITGAE GTF2A2 PFN2 IFRD1 PNP
HMOX1 ALDH1A2 PCDH9 SCD PFDN2 EGFL6 RBP4 TUBB2A ARMCX3 MLLT11 RCAN1 DNAJB9 PIR CDKN1A P4HA2 RAB5IF SEC61B ELOVL6 CTSZ LSM5 SUSD4 JMJD6 GOT1 HILPDA BTG3
BAG2 GSTM3 TRIB3 SERP1 NEFH TNNC1 PIK3R3 NME1 RIOX2 SNRPA1 GLRX2 XBP1 GLIPR1 TDG RAP1GDS1 STEAP1 POLE3 NUP58 ALG8 PREB LAPTM4B RAD51C BCAS2 PAK1IP1 AKR1C2
EIF4EBP1 ALDOC CYP1B1 PPP1R3C SEC24D KPNA2 CDC6 TPM4 IDH3A CYCS MAK16 PGAM1 HSPD1 YRDC UFM1 HSPA1A MOCOS PMAIP1 TUBG1 ACAT2 PSMD14 TMEM45A DR1 CEBPG SELENOT
QDPR RRP15 SLC2A3 STC2 BHLHE40 LAMP3 UBE2V2 G0S2 AK4 SAR1B DHCR7 DNAJB1 PCK2

Gene set: PI-103
